CPD002 MCF7 6H-diphenylpyraline hydrochloride-10.0
Homo sapiens, Enrichr library LINCS L1000 Chem Pert

Set type: genes differentially expressed after treatment with a drug or compound
Resource: https://clue.io/

Up-regulated or higher (63):
- ACSF2 (acyl-CoA synthetase family member 2)
- ADAMTS2 (ADAM metallopeptidase with thrombospondin type 1 motif 2)
- ASAH1 (N-acylsphingosine amidohydrolase 1)
- BTK (Bruton tyrosine kinase)
- CALU (calumenin)
- CARD8 (caspase recruitment domain family member 8)
- CDK5 (cyclin dependent kinase 5)
- CDK5R1 (cyclin dependent kinase 5 regulatory subunit 1)
- CLTC (clathrin heavy chain)
- CNPPD1 (cyclin Pas1/PHO80 domain containing 1)
- COCH (cochlin)
- COMMD8 (COMM domain containing 8)
- CUL9 (cullin 9)
- CXCR4 (C-X-C motif chemokine receptor 4)
- DDX47 (DEAD-box helicase 47)
- DKFZP434A062 (uncharacterized LOC26102)
- DLGAP1 (DLG associated protein 1)
- DTNA (dystrobrevin alpha)
- DTX2 (deltex E3 ubiquitin ligase 2)
- DYRK2 (dual specificity tyrosine phosphorylation regulated kinase 2)
- EXT1 (exostosin glycosyltransferase 1)
- EYA2 (EYA transcriptional coactivator and phosphatase 2)
- G6PC2 (glucose-6-phosphatase catalytic subunit 2)
- GRM5 (glutamate metabotropic receptor 5)
- HAVCR1 (hepatitis A virus cellular receptor 1)
- HBS1L (HBS1 like translational GTPase)
- HUS1 (HUS1 checkpoint clamp component)
- ID4 (inhibitor of DNA binding 4)
- IDH3A (isocitrate dehydrogenase (NAD(+)) 3 catalytic subunit alpha)
- IDUA (alpha-L-iduronidase)
- IFNGR1 (interferon gamma receptor 1)
- KCNH6 (potassium voltage-gated channel subfamily H member 6)
- KCNMA1 (potassium calcium-activated channel subfamily M alpha 1)
- KDM5B (lysine demethylase 5B)
- KIAA0485
- LILRA6 (leukocyte immunoglobulin like receptor A6)
- LPAR2 (lysophosphatidic acid receptor 2)
- MBOAT7 (membrane bound acylglycerophosphatidylinositol O-acyltransferase MBOAT7)
- NOP14-AS1 (NOP14 antisense RNA 1)
- NOX4 (NADPH oxidase 4)
- NPAS1 (neuronal PAS domain protein 1)
- P2RY14 (purinergic receptor P2Y14)
- P2RY2 (purinergic receptor P2Y2)
- PIK3R4 (phosphoinositide-3-kinase regulatory subunit 4)
- PLEKHH3 (pleckstrin homology, MyTH4 and FERM domain containing H3)
- PPARG (peroxisome proliferator activated receptor gamma)
- PPFIBP2 (PPFIB scaffold protein 2)
- PPIA (peptidylprolyl isomerase A)
- PPP1CA (protein phosphatase 1 catalytic subunit alpha)
- PRL (prolactin)
- RBCK1 (RANBP2-type and C3HC4-type zinc finger containing 1)
- RPS16 (ribosomal protein S16)
- RTN3 (reticulon 3)
- SHTN1 (shootin 1)
- SMAD3 (SMAD family member 3)
- SMYD3 (SET and MYND domain containing 3)
- SND1-IT1 (SND1 intronic transcript 1)
- SYNRG (synergin gamma)
- TXNRD1 (thioredoxin reductase 1)
- UBR7 (ubiquitin protein ligase E3 component n-recognin 7)
- ULK2 (unc-51 like autophagy activating kinase 2)
- ZNF329 (zinc finger protein 329)
- ZNF492 (zinc finger protein 492)

Down-regulated or lower (9):
- HNRNPL (heterogeneous nuclear ribonucleoprotein L)
- TJP1 (tight junction protein 1)
- LYN (LYN proto-oncogene, Src family tyrosine kinase)
- ATP2A3 (ATPase sarcoplasmic/endoplasmic reticulum Ca2+ transporting 3)
- GATA3 (GATA binding protein 3)
- IGF2BP2 (insulin like growth factor 2 mRNA binding protein 2)
- GRB10 (growth factor receptor bound protein 10)
- DAP (death associated protein)
- CERS4 (ceramide synthase 4)
